Organism: Homo sapiens
Source: Enrichr library LINCS L1000 Chem Pert
Set type: genes differentially expressed after treatment with a drug or compound
Resource: https://clue.io/

Up-regulated or higher (55):
ADARB1, AHNAK, APBA1, APOOL, ARL6IP4, C11orf71, CALU, CASP1, CCDC59, CCL8, CD44, CDC40, CNOT8, COL10A1, COPZ2, CORIN, ELF5, EPOR, ERAP1, GM2A, GPR65, GTF2E2, HLF, HLTF, HSPG2,
HSPH1, IFI44L, ITGA2, KDM4C, LAP3, LILRB3, MELK, NOX4, NPRL3, ODR4, OLFML2B, P4HA2, PKLR, PLSCR2, PRCP, PTPRF, RBFOX1, SIRT3, SLC29A1, SMYD3, SOD2, SOS2, SPINK2, SQLE, SRC,
SRGN, TRAPPC3, UTP14A, ZC3H7B, ZNF586

Down-regulated or lower (36):
- ADAR (adenosine deaminase RNA specific)
- ADI1 (acireductone dioxygenase 1)
- ADK (adenosine kinase)
- AGPAT3 (1-acylglycerol-3-phosphate O-acyltransferase 3)
- AGPAT4 (1-acylglycerol-3-phosphate O-acyltransferase 4)
- AHCYL2 (adenosylhomocysteinase like 2)
- ALPG (alkaline phosphatase, germ cell)
- AMIGO2 (adhesion molecule with Ig like domain 2)
- ARHGAP25 (Rho GTPase activating protein 25)
- ARPC4 (actin related protein 2/3 complex subunit 4)
- BBIP1 (BBSome interacting protein 1)
- BCR (BCR activator of RhoGEF and GTPase)
- CDHR1 (cadherin related family member 1)
- CEP97 (centrosomal protein 97)
- CFAP68 (cilia and flagella associated protein 68)
- CTTN (cortactin)
- CUL4B (cullin 4B)
- DDX27 (DEAD-box helicase 27)
- DIAPH1 (diaphanous related formin 1)
- DPM3 (dolichyl-phosphate mannosyltransferase subunit 3, regulatory)
- ERLIN1 (ER lipid raft associated 1)
- FAM234B (family with sequence similarity 234 member B)
- FERMT2 (FERM domain containing kindlin 2)
- FOXM1 (forkhead box M1)
- FPGS (folylpolyglutamate synthase)
- GOLGB1 (golgin B1)
- IARS2 (isoleucyl-tRNA synthetase 2, mitochondrial)
- INF2 (inverted formin 2)
- ING1 (inhibitor of growth family member 1)
- IRS1 (insulin receptor substrate 1)
- L1CAM (L1 cell adhesion molecule)
- NGRN (neugrin, neurite outgrowth associated)
- PPP2R5D (protein phosphatase 2 regulatory subunit B'delta)
- TMEM132A (transmembrane protein 132A)
- ZNF821 (zinc finger protein 821)
- ZNF83 (zinc finger protein 83)

Set: CPC014 A375 6H-b4313-10.0
